CRCGN012_HEPG2_24H:I06
Homo sapiens, Harmonizome dataset Carcinogenome Chemical Perturbation Carcinogenicity Signatures

penicillin-v-potassium 0.64 um perturbation at 24 h in HEPG2 (Carcinogenome)

Set type: small molecule perturbation
Association: gene-small molecule perturbation associations by differential expression of gene following small molecule perturbation
Measurement: gene expression by L1000 assay

Increased expression (80):
ADRB2, E2F2, NR1H2, LAGE3, PLCB3, AMDHD2, STIMATE, INTS3, ATP11B, CARMIL1, RELB, ABHD6, ABCC5, ADGRE5, P4HTM, PPARG, JADE2, CSK, IDE, HDGFL3, SNAP25, GARRE1, NFIL3, CEBPD, SPOUT1,
CNPY3, DCUN1D4, MAP7, NOTCH1, INPP4B, TAF9B, ST6GALNAC4, DYNC2H1, MLLT11, U2AF2, LOC122526780, KIFBP, LGI2, BLMH, MLF1, GRIA2, GTF3C4, AGO2, E2F5, SSH3, WDR70, GPER1, ASF1B, YIPF2, RFXAP,
HOOK2, MATN4, CHN1, SPRED2, URM1, AQP1, LPAR2, RAB28, PYCR1, RFXANK, SCRG1, ZNF668, CYP2W1, ZFAND3, SYCP2, EXOC3, STAT3, CEBPZ, LEFTY2, TIAM1, YIF1A, BRD3OS, LMX1B, MYNN, AHNAK2,
GPR20, VRTN, FXN, MFAP2, FZD7

Decreased expression (51):
- IARS2 (isoleucyl-tRNA synthetase 2, mitochondrial)
- ADI1 (acireductone dioxygenase 1)
- TARBP1 (tRNA guanosine 2 -O-methyltransferase TARBP1)
- CASP7 (caspase 7)
- HSD17B11 (hydroxysteroid 17-beta dehydrogenase 11)
- LOC124907782 (dual specificity protein phosphatase 22)
- PCNA (proliferating cell nuclear antigen)
- ITFG1 (integrin alpha FG-GAP repeat containing 1)
- RFC2 (replication factor C subunit 2)
- CCNB1 (cyclin B1)
- ZDHHC6 (zDHHC palmitoyltransferase 6)
- ALAS1 (5'-aminolevulinate synthase 1)
- TRIB3 (tribbles pseudokinase 3)
- DNM1L (dynamin 1L)
- NT5DC2 (5'-nucleotidase domain containing 2)
- LDHD (lactate dehydrogenase D)
- EGF (epidermal growth factor)
- HERPUD1 (homocysteine inducible ER protein with ubiquitin like domain 1)
- FASTKD5 (FASTK mitochondrial RNA regulator 5)
- YME1L1 (YME1 like 1 ATPase)
- MAPK13 (mitogen-activated protein kinase 13)
- TLE1 (TLE family member 1, transcriptional corepressor)
- EIF5 (eukaryotic translation initiation factor 5)
- AKR1B1 (aldo-keto reductase family 1 member B)
- KDM3A (lysine demethylase 3A)
- MAP4K4 (mitogen-activated protein kinase kinase kinase kinase 4)
- SLC35F2 (solute carrier family 35 member F2)
- CHMP4B (charged multivesicular body protein 4B)
- BTN2A1 (butyrophilin subfamily 2 member A1)
- CLTB (clathrin light chain B)
- SESN1 (sestrin 1)
- WDR37 (WD repeat domain 37)
- ST6GALNAC2 (ST6 N-acetylgalactosaminide alpha-2,6-sialyltransferase 2)
- CYP17A1 (cytochrome P450 family 17 subfamily A member 1)
- SLC7A5 (solute carrier family 7 member 5)
- ANKRD10 (ankyrin repeat domain 10)
- ESYT1 (extended synaptotagmin 1)
- TMEM97 (transmembrane protein 97)
- WASHC4 (WASH complex subunit 4)
- HEXB (hexosaminidase subunit beta)
- AREL1 (apoptosis resistant E3 ubiquitin protein ligase 1)
- HSD3B2 (hydroxy-delta-5-steroid dehydrogenase, 3 beta- and steroid delta-isomerase 2)
- PSMC6 (proteasome 26S subunit, ATPase 6)
- SMYD2 (SET and MYND domain containing 2)
- STAT1 (signal transducer and activator of transcription 1)
- DNAJA3 (DnaJ heat shock protein family (Hsp40) member A3)
- CYP11A1 (cytochrome P450 family 11 subfamily A member 1)
- LEMD3 (LEM domain containing 3)
- YARS2 (tyrosyl-tRNA synthetase 2)
- LSM5 (LSM5 homolog, U6 small nuclear RNA and mRNA degradation associated)
- MRPS17 (mitochondrial ribosomal protein S17)
